AF-13-LM61_0.1uM
Homo sapiens, Harmonizome dataset NIBR DRUG-seq U2OS MoA Box Gene Expression Profiles

Dose=0.1uM, Cyproheptadine, Histamine H1 Receptor Antagonists;5-HT2B Antagonists targeting HRH1, HTR2B (Novartis, 2913)

Link: https://pubchem.ncbi.nlm.nih.gov/compound/2913
Set type: drug perturbation
Association: gene-drug perturbation associations by differential expression of gene following drug perturbation
Measurement: gene expression by RNA-seq

Increased expression (32):
- POP5 (POP5 ribonuclease P/MRP subunit)
- RPS14 (ribosomal protein S14)
- ATOX1 (antioxidant 1 copper chaperone)
- BUD31 (BUD31 spliceosome associated protein)
- RPS27 (ribosomal protein S27)
- RPS15 (ribosomal protein S15)
- RPL18A (ribosomal protein L18a)
- RPL18 (ribosomal protein L18)
- RPL37A (ribosomal protein L37a)
- RPLP2 (ribosomal protein lateral stalk subunit P2)
- RPS29 (ribosomal protein S29)
- MZT2B (mitotic spindle organizing protein 2B)
- COX6B1 (cytochrome c oxidase subunit 6B1)
- STXBP5L (syntaxin binding protein 5L)
- VPS28 (VPS28 subunit of ESCRT-I)
- COX8A (cytochrome c oxidase subunit 8A)
- RPLP1 (ribosomal protein lateral stalk subunit P1)
- MTLN (mitoregulin)
- RPL36 (ribosomal protein L36)
- PSMB6 (proteasome 20S subunit beta 6)
- LGALS1 (galectin 1)
- RPL35A (ribosomal protein L35a)
- NDUFB10 (NADH:ubiquinone oxidoreductase subunit B10)
- HIGD2A (HIG1 hypoxia inducible domain family member 2A)
- NDUFA11 (NADH:ubiquinone oxidoreductase subunit A11)
- ROMO1 (reactive oxygen species modulator 1)
- C19orf33 (chromosome 19 open reading frame 33)
- FBXW5 (F-box and WD repeat domain containing 5)
- MLF2 (myeloid leukemia factor 2)
- UQCC3 (ubiquinol-cytochrome c reductase complex assembly factor 3)
- NDUFC2 (NADH:ubiquinone oxidoreductase subunit C2)
- RPS5 (ribosomal protein S5)

Decreased expression (10):
- ORMDL1 (ORMDL sphingolipid biosynthesis regulator 1)
- USP34 (ubiquitin specific peptidase 34)
- VRK2 (VRK serine/threonine kinase 2)
- ZXDC (ZXD family zinc finger C)
- AREL1 (apoptosis resistant E3 ubiquitin protein ligase 1)
- INO80B (INO80 complex subunit B)
- TCF7L1 (transcription factor 7 like 1)
- ACSF2 (acyl-CoA synthetase family member 2)
- WDR59 (WD repeat domain 59)
- NPHP4 (nephrocystin 4)
